Organism: Mus musculus
Source: Enrichr library Gene Perturbations from GEO
Set type: genes differentially expressed after knockdown, knockout, mutation or overexpression of the named gene
Resource: http://www.ncbi.nlm.nih.gov/geo/

Up-regulated or higher (381):
Tgfb3, Efhd1, Bgn, Bend4, Ifih1, Etv5, Adam19, Col6a1, Col8a1, Slc22a4, Lgals3, Ptprn, Tnfrsf12a, Ccnd2, Slc10a3, Maff, Ccn2, Cspg4, Fgf18, Slc6a15, H3c15, Cygb, Plvap, Arhgap11a, Col5a2,
Ahnak2, Postn, Ddx3y, Timp1, Acta1, Arhgef37, Ecm1, Synpo2l, Gm2897, Synpo, Foxc2, Serpina3n, Penk, Mmp23, Lcn2, Krt18, D9Ertd720e, Cxcl14, Loxl1, Ace, Dpysl3, Tspan17, Pamr1, E230013L22Rik, Tchh,
Ptgs2, Esm1, Islr, Vim, Trps1, Loxl3, Oaf, Myl9, AI314604, Serpine2, Pcdhb9, Gask1b, Rasa3, 1500009L16Rik, Tgfb2, Nipsnap3b, Nudt18, Psat1, Srpx2, Faap20, Thbs4, Spsb4, Gm14434, Enah, Comp,
Hspa2, Crlf1, Sertad4, A730054J21Rik, Upp1, Svep1, Csnk1g3, Pla2g4a, Plekha6, Cpeb1, Phlda3, Col15a1, F2r, Rab27b, Prelp, Cyb5r3, Ugt1a10, Pcolce2, Ptgr1, Aspn, Prmt2, Crispld2, Oasl2, Pla1a, Gnai1,
Apod, Pdk3, Aldh1a1, Psmb10, Arrb1, Tnxb, Msrb1, Egr2, Colec12, Tgfb1i1, Sulf1, Pdlim5, Kcnt2, Syn2, Slc40a1, Col1a1, Selenom, Ifit2, Ptgir, BC022687, Cnksr1, B3galnt1, Tmem176a, Pafah1b3, Polr1e,
Lnx1, Cks2, Pmp22, Itga8, Npdc1, Vit, Idi1, Pdlim2, Cela1, Slc7a5, Prkag2, Arhgdig, Col6a2, Nt5c, AI413582, Procr, Golm2, Akip1, Ube2ql1, Frzb, Dcaf10, Pcolce, Ccn5, Gm13889, Ltbp4,
Bicc1, Scn1b, Eno2, Mmp2, Cd248, Fstl3, C130075A20Rik, A630072M18Rik, Casp12, Dhps, Eln, Naalad2, Comtd1, C2, S100a11, Haus8, Rgs10, P2ry6, Rab4b, Dnm3os, Cd44, Igf1, Tmem45a, Mxra8, Adamtsl2,
Rras2, Hectd2os, Lilrb4a, Col1a2, Bhlhe40, Pik3r3, Naglu, Fxyd6, Rasl11b, Gm3373, Pdgfc, Tubb2b, Nuak1, Creb3l2, Gm16316, Cd24a, Asl, Serpinf1, Pakap, Mfap5, Nox4, Itgbl1, Cd34, Uty, Ankrd28,
Rhou, Klhl6, Vwa1, Thsd7a, Ltbp2, Nbl1, Bok, Thbs3, Rtn4, Cyb561, Slc41a2, A130014A01Rik, Pmepa1, Mir100hg, Ttr, Osbpl5, Zdhhc2, Spp1, Rab31, Vgll2, Arl4c, Golt1b, Kdelr3, Tril, C4b,
P3h3, Eif2s3y, Nab2, Col16a1, Ecrg4, Cdr2, Nppa, Agmo, Cd99, Hacd4, Col3a1, Matn2, Dact1, Irx5, Ifi27l2a, Sdc4, S100a6, Pacsin1, Olfml1, Igfbp6, Vat1, Cd68, Vgll3, Gdf15, Itgb8,
Camk2n2, Uba5, Nupr1, Gm9899, Efhd2, Ptpn9, S100a4, Il33, Lrp11, Ptger4, Septin5, Fibin, Ino80c, AI506816, Sfrp2, Mical1, Egr3, Rhoc, P3h2, Phldb2, Ifit1, Chrnb1, 1810055G02Rik, Tmem14c, Dsel,
Ifi202b, Rcan1, Medag, Efemp1, Gas2l3, Eid1, Nmrk2, Rcn3, Mfap4, Bcl2, Cnpy4, Fbxl16, Ccnd1, Arl8a, Wfdc17, LHFP, Snx10, Tmem237, Ppcs, Lman1l, Cfap36, Fam216a, Col4a4, Tnfrsf1a, Dap,
Kctd17, Tgfbi, Ptgis, Cilp, Prg4, Igsf8, Fat1, Tspo, Creb1, Fgl2, Col4a3, Pdpn, Cfh, Itih5, Apcdd1, Shisa3, Itga9, Myl4, Fgf6, Ubtd2, Niban2, Cytl1, Scn7a, Dse, Col5a1,
Sfrp1, Ctla2b, Rrp12, Rbp1, Tfrc, 2200002D01Rik, Trf, Adcy7, Aplnr, Pde3b, Ift122, Ccdc80, Trim47, Crlf2, Anxa3, Bmp2, Synm, Map1a, Ctsz, Amot, Ccdc68, Kdm5d, Myo5a, Inhbb, Cp,
Tmem62, Fstl1, Cebpa, Slitrk4, Dkk3, Ninl, Uprt, Fxyd5, Hmgn3, Dpep1, Shc4, St6galnac4, Tmem45a2, Nppb, Ube2t, Meox1, Olfml3, Scube2, Slc38a1, Kcnj14, 2310030G06Rik, Qpct, Uchl1, Ckap4, Nucb2,
Pdgfrl, Igfbp4, Myh7, Panx1, Mafk, Phlda1

Down-regulated or lower (219):
2010001K21Rik, 2210016H18Rik, 2810416G20Rik, 4633401B06Rik, 4930481A15Rik, 6720475J19Rik, A530016L24Rik, A930018M24Rik, Abcc8, Abcc9, Acaa2, Acad12, Acot1, Adh1, Adhfe1, Agtr1a, Aldh5a1, Amd1, Amy1, Ano10, Apbb1, Apold1, Aqp4, Arhgap20, Armh4,
As3mt, Asb11, Asb14, Asb15, B230214O09Rik, Baiap2l1, Bcam, Bckdhb, Bcl2l11, Bex1, C330006P03Rik, Ca14, Ca3, Ca4, Cabcoco1, Ccdc141, Ccl11, Ccn1, Cenpf, Cep128, Ces1d, Cfd, Cish, Corin, Cpeb3,
Crhr2, Ctnnal1, Cxcl1, Cyp1a1, Cyp2b10, Dbt, Dcaf12l1, Decr1, Dep1, Depp1, Dgat2, Dglucy, Dhrs7c, Dnajc28, Drc8, Dsg2, Dusp1, Dusp18, E030016H06Rik, Ech1, Eci1, Efnb3, Egflam, Ehhadh, Emilin2,
Hlf, Epha4, Ephb1, Eprn, Fah, Fbxo31, Fitm2, Fndc5, Fos, Frmd5, Fxn, G0s2, Gbp10, Gbp6, Gcdh, Gdpd3, Gm19277, Gpat3, Gpr22, Gpt2, Gstk1, Gys1, H19, Herpud1, Hhatl,
Hjv, Hnmt, Hopx, Ifit1bl1, Ift81, Il15, Iqcg, Irs1, Irx2, Kcnd2, Kcnh2, Kcnj3, Kcnq1, Kcnv2, Klf15, Klhdc1, Kyat3, Lgals4, Lingo3, LOC100504898, Lrrc4b, Lrtm1, Lypd8l, Magix, Maob,
Mccc2, Mcee, Me3, Mela, Mif4gd, Mlycd, Mmp3, Mpped2, Msrb2, Mylip, Mylk4, Myocd, Nadk2, Nampt, Npc1, Nr1d2, Ogdh, Pah, Pcp4l1, Pfkfb1, Phkg1, Pik3r1, Pim3, Pkdrej, Pla2g12a,
Pla2g5, Plbd1, Plekhf1, Plekhh1, Plin4, Plxnb1, Ppara, Ppargc1a, Ppil1, Ppip5k2, Ppm1k, Ppp1r3d, Prepl, Prodh, Pxmp2, Rbm38, Retsat, Rgs2, Rhd, Rhobtb3, Zfp36, Rpl3l, Rtn2, Rxrg, Ryr2,
S100a9, Sbk1, Scgb1a1, Scgb3a1, Scn4b, Selenbp1, Serpina1b, Shld1, Slc10a6, Slc16a7, Slc22a3, Slc36a2, Slc41a3, Smco1, Snhg14, Spata33, Spata6l, Stard10, Stbd1, Suclg2, Sult1a1, Syde2, Tars3, Tbc1d10c, Tbc1d4,
Tcaim, Tcea3, Tcf23, Tcp11l2, Timp4, Tmem47, Tmod4, Tmtc1, Trabd2b, Trim12c, Trmt5, Ulk1, Unc45b, Xist, Yipf7, Zbtb16, Zfp386, Zfp612, Zfyve21

Set: Creb1 DN mouse GSE17478 sample 2158
Study: GSE17478
